# LJP005 BT20 3H-erlotinib-1.11

Organism: Homo sapiens
Source: Enrichr library LINCS L1000 Chem Pert
Set type: genes differentially expressed after treatment with a drug or compound
Resource: https://clue.io/

Up-regulated or higher (42):
MDFIC FGFR2 LPAR6 HLA-DQA1 TP53I3 CA2 GREM1 DHRS9 BHLHE41 SERPINE2 ACTA2 EPB41L3 CDC50B CAMK2N1 WIF1 CADM1 PON2 ZDHHC6 SLC39A8 NEBL SLC4A4 CTBP2 A2M MAPK1IP1L IGKC
PAPSS2 LIMCH1 COL3A1 RPS4Y1 PLPP3 CLCA4 WFDC1 ABLIM1 AKR1B10 SCD C6orf62 CXCL14 RHOBTB1 FZD1 SKAP2 RNASE6 ANK3

Down-regulated or lower (34):
CLU, PCCA, TFF3, SLCO4A1, PHLDA1, SLC25A46, MYC, IFI27, ZFP36L1, DUSP5, COL9A3, RPL38, DMAC2L, DES, XIST, TFF1, DUSP4, GADD45B, RPL27A, CHRDL1, LSR, RPL37A, IGHD, THBS4, LEF1,
PHLDA2, CCN1, AREG, IER2, MAFF, AZGP1, IER3, FOSL1, NIBAN1
